SP6
Homo sapiens, CM4AI KOLF21J CRISPRi Gene Perturbation Atlas, Harmonizome

Up-regulated genes (245):
ABCA10 ABCB11 ABCC11 ABCC6 ABHD1 ACKR2 ACR ACSBG2 ACTR3C ADAD2 ADAM7 ADGRD1 AKNAD1 AKR1C2 ALDH1L1 ALDOB ALG10B AREG ARL14EPL ARMCX3 ARSA ASCL5 AVPR1A BBS9 BDP1
BHMT2 BMP1 BMPER C13orf46 C17orf114 C19orf67 C1orf146 C8orf90 CABP5 CACNG2 CARD16 CATSPERZ CBX8 CCDC159 CCDC39 CCR4 CD14 CD160 CD34 CD74 CD86 CD96 CDO1 CHADL CHTF8
CIBAR2 CLCF1 CLEC14A CPHXL CRACR2B CRISP3 CRYBA4 CSDC2 CSMD1 CSNK2A2IP CSRNP3 CXCL16 CYP2E1 DAO DHRS13 DHRS9 DMBT1 DMGDH DNAH11 DNASE1L2 DOCK3 DRD4 EFCC1 EIF2AK2 ENPEP
ERICH6B ERMN EVPLL EXD1 FAT1 FBLN7 FMO2 FMR1NB FOSB FSIP2 FUT6 GART GATA4 GATA6 GFRAL GFY GGTA1 GLP2R GLYAT GLYATL1B GPR26 GPR4 GREP1 H2AC6 H2BC11
H4C14 H4C8 HLX HMGN2 HORMAD1 HSPA6 HTR1B HTR4 IFNL4 IFT52 IL12RB1 IL31RA ISLR2 KIAA1755 KLHDC1 KLHL35 KLHL41 LCAT LGALS9 LIPH LORICRIN LPAR5 LRRC10B LRRC27 LRRC55
LRRC8C LYG1 MAGEB3 MAGED4 MARCOL MB MDGA2 MEIOSIN MRPS26 MTARC1 MTNR1B MYH6 MYOT MZB1 NANOS3 NKRF NMUR1 NOTCH4 NPC1L1 NPIPA5 NPR3 NR5A1 NXPE1 NXPH3 OAZ3
OOSP1 OOSP3 OPLAH OR10AG1 OR2A25 OR4D2 OR52B2 OR5B2 OR8G3 ORM2 P2RY6 PAGE4 PCDH8 PCDHA6 PCDHGA3 PDCL2 PDE4D PDF PLA2G5 PLGLB2 PNLIPRP2 PSMF1 PSPN PTGER1 PTGER4
PXT1 RABAC1 RAMP3 RGS11 RILPL2 RNF222 ROPN1 RPA2 SASH3 SCARA5 SCGN SFRP4 SGO2 SH2D7 SHISA3 SHLD2 SIGLEC16 SIX6 SKOR2 SLAMF1 SLC12A3 SLC23A3 SLC26A9 SLC35F4 SLC35G5
SLC36A2 SLC6A2 SLC6A4 SMPX SOST SPATS1 STYXL2 SULT1A4 SULT4A1 TAF9B TBC1D3B TBXT TDRD9 TEX35 TEX48 TEX55 TG TIMD4 TLE6 TM4SF20 TMEM132D TMEM185B TMEM225B TMEM275 TMPRSS11D
TMPRSS4 TMPRSS7 TNFSF18 TNFSF4 TREX2 TRPC5OS TSACC TTLL8 UBE2N UBQLNL UQCR10 URAD VPS35 VSTM5 VWF WDR36 WFDC6 WNT16 ZAR1 ZNF594
